Organism: Homo sapiens
Source: Harmonizome dataset LINCS L1000 CMAP Chemical Perturbation Consensus Signatures
Set type: small molecule perturbation
Association: gene-small molecule associations by differential expression of gene following small molecule perturbation
Measurement: gene expression by L1000 assay

Increased expression (3):
MAP7 RPS4Y1 DNMT1

Decreased expression (3):
- XIC (X chromosome inactivation center)
- MT2A (metallothionein 2A)
- CEACAM7 (CEA cell adhesion molecule 7)

Gene list: SA-101841
